Organism: Homo sapiens
Source: Enrichr library LINCS L1000 Chem Pert
Set type: genes differentially expressed after treatment with a drug or compound
Resource: https://clue.io/

Up-regulated or higher (78):
ERBB3 ASPN AQP1 GUF1 HSPA13 DPM2 IFNA2 C1orf56 DNAH9 EMC7 CALM1 AGO2 PTMA GLRX ITGA2B ABCA6 ALDH18A1 PHKB BTK ITPR1 ZNF83 HFE ATXN2L ATXN10 ERAP1
C5 PROS1 CEP76 ATG9A ZNF821 ZNF91 CAPZA2 CERS4 ATP6V0C CREBBP CFH ATF4 HDC FZD2 TBC1D31 LAMB4 AGL DGCR8 DCAF11 CCDC106 ADH5 EHD1 CLN8 RAD51C CEACAM1
ANKRA2 LHCGR ARFIP2 CINP ABI2 IPO5 ABCA5 SYK SLC27A3 GTF2H2B CNTFR ASRGL1 ILK CD209 CREB3L1 CARMIL1 EPHA3 ARID5B CLDN7 MAB21L1 FMO2 ZNF768 TG ADCYAP1 XPNPEP2
ANXA11 CDC42EP4 RHPN1-AS1

Down-regulated or lower (49):
- ACO2 (aconitase 2)
- ACSL5 (acyl-CoA synthetase long chain family member 5)
- ADCY2 (adenylate cyclase 2)
- AKR1C1 (aldo-keto reductase family 1 member C1)
- ALOX5 (arachidonate 5-lipoxygenase)
- ANKRD36BP2 (ankyrin repeat domain 36B pseudogene 2)
- APOBEC1 (apolipoprotein B mRNA editing enzyme catalytic subunit 1)
- ARHGAP25 (Rho GTPase activating protein 25)
- ATP6V0D1 (ATPase H+ transporting V0 subunit d1)
- ATP6V1E1 (ATPase H+ transporting V1 subunit E1)
- AUP1 (AUP1 lipid droplet regulating VLDL assembly factor)
- BICD2 (BICD cargo adaptor 2)
- BPESC1 (blepharophimosis, epicanthus inversus and ptosis candidate 1)
- BTN3A1 (butyrophilin subfamily 3 member A1)
- CAD (carbamoyl-phosphate synthetase 2, aspartate transcarbamylase, and dihydroorotase)
- CAPNS1 (calpain small subunit 1)
- CCZ1 (CCZ1 vacuolar protein trafficking and biogenesis associated)
- CD44 (CD44 molecule (IN blood group))
- CD7 (CD7 molecule)
- CDC45 (cell division cycle 45)
- CDH2 (cadherin 2)
- COL4A3 (collagen type IV alpha 3 chain)
- CORO1A (coronin 1A)
- CTBS (chitobiase)
- DGCR6L (DiGeorge syndrome critical region gene 6 like)
- DNAH3 (dynein axonemal heavy chain 3)
- FAM135A (family with sequence similarity 135 member A)
- FGF2 (fibroblast growth factor 2)
- GAD2 (glutamate decarboxylase 2)
- GNAI2 (G protein subunit alpha i2)
- GPATCH3 (G-patch domain containing 3)
- HACD3 (3-hydroxyacyl-CoA dehydratase 3)
- HTR3A (5-hydroxytryptamine receptor 3A)
- ICAM3 (intercellular adhesion molecule 3)
- ITGB4 (integrin subunit beta 4)
- LHX2 (LIM homeobox 2)
- LINC01565 (long independently transcribed non-coding RNA 1565)
- OLFML2B (olfactomedin like 2B)
- OXCT1 (3-oxoacid CoA-transferase 1)
- PATZ1 (POZ/BTB and AT hook containing zinc finger 1)
- RGS9 (regulator of G protein signaling 9)
- SPDL1 (spindle apparatus coiled-coil protein 1)
- STAT5B (signal transducer and activator of transcription 5B)
- TAF6 (TATA-box binding protein associated factor 6)
- TIMCC (TIM double twin CX3C motif chaperone)
- TP53BP2 (tumor protein p53 binding protein 2)
- WASF3 (WASP family member 3)
- WSB1 (WD repeat and SOCS box containing 1)
- ZNF10 (zinc finger protein 10)

Gene list: CPC006 AGS 6H-bx-795-10.0
